Gene set: Ppara KO mouse GSE6864 sample 1373
Species: Mus musculus
Database: Enrichr library Gene Perturbations from GEO
Study: GSE6864
Set type: genes differentially expressed after knockdown, knockout, mutation or overexpression of the named gene
Resource: http://www.ncbi.nlm.nih.gov/geo/

Up-regulated or higher (366):
Coxfa4, Mgst2, Ddc, Pgam1, Arf1, Serp1, Atp5f1b, Sh3bgrl3, Atp5f1c, Smpdl3a, Prr13, Psme2, Fam3b, Ubd, Pigr, Kdelr2, Tm6sf2, Manf, Jpt1, Actg2, Ckb, Gabarap, Ugt2b34, Ctnnb1, Nutf2,
Spink4, Leap2, Ldha, Ppp1r14d, Apoc2, Uqcr11, Tmed2, Txn1, Rnf5, Uqcrfs1, Tff3, Acsl5, Higd2a, Slc46a1, Mien1, Gapdh, Fam151a, Igkv6-23, Psap, Cfl1, Plin3, Defa29, Ywhae, Atp5po, Ran,
Atp5f1a, Ifit1, Sec61b, Tob1, Laptm4a, Taldo1, Ndufv3, Cyp4f16, Aoc1, Cox6b1, BC094435, Gkn2, Epcam, Ndufs6, Nipsnap3b, Ptma, Chordc1, Sec14l2, Fcgbp, Neat1, Jchain, Sdcbp, Ndufb2, Rps27l, Srp54a,
Ndufs5, Cdh17, Apoc3, Igh-VJ558, Slc34a2, Psmb10, Grina, Fbln1, Cdkn2b, Cox7a2, Nadk, Tapbp, Pfn1, Gm11847, Ceacam1, Cox6a1, Cox5b, Pepd, Oat, Tpm1, Oasl1, Zg16, Prdx1, Calr, Tspan3,
Hspd1, Znhit1, Xdh, H2-Aa, Slc28a2, Cycs, Tcim, Cdc42, Ifi30, Clca1, Oaz1-ps, Cystm1, Ndufa3, Tuba1a, S100g, Igkv6-20, Atp5pd, Ogdh, Morf4l2, Emc2, Arfgef1, Maoa, Atp5mk, Pnp, Cps1,
Ndufc1, Morf4l1-ps1, H2bc4, Acp5, Parp12, Slc27a4, Clk1, Hkdc1, Mdh2, Uqcrb, Lypd8l, Mylk, Igkv9-120, Psme1, Atp5mj, Ugt2b5, Krt19, MARC2, Smdt1, Ndufb4, Gstm3, Clrn3, Ftl2-ps, Skp1, Coro1b,
Defa-rs10, H2ac23, Cyp2c65, Esd, Cs, Gm16374, Tpi1, 2010003K11Rik, Abcg2, Tsc22d1, Rplp2, Ppp1ca, Eif5a, Mdh1, Capza1, Abcc3, Arpc5, Bsg, Oas1a, Fth1, Tagln, AW112010, Sec23a, Cox20, Banf1,
Tuba1b, Vil1, Azin1, Oaz1, Ctnna1, Selenof, Reg3a, Chchd10, Gpd2, Atp5pf, Aldoa, Arpc3, Psmb8, Bkgd, Hnrnpa2b1, Igkv6-15, Atp5f1d, Vcp, H2-Eb1, Hspa5, Lypd8, Rpn1, Cd74, Psmb5, Atp5pb,
Atp5me, Creld2, Cyc1, Apob, Tmsb10, Actn4, Lyz2, Ndufb8, Dhrs11, Ppia, Kcne3, Sprr2a1, Krt20, Ndufs7, Chchd2, LOC100504949, B2m, Rnf181, Ndufb9, Gm5526, Cdk2ap2, Gm13430, Trim31, GM20253, Gnb2,
Nfe2l2, Myl6, Col3a1, Psma3, Pomp, BC031181, Ggt1, Tma7, Ndufb6, Hexa, CLCA4, Tuba4a, Atp5f1e, Selenot, Misp, Slc39a4, Dusp6, Eef1g, Aamdc, Cox14, H2az1, Eif4a1, Abhd17a, Ost4, Ckmt1,
Upp1, Pnp2, Atp5mc1, Hsp90aa1, Cib1, Ftl1, Zfp526, Cgref1, Ndufa11, Ptges3, Ndufs8, Ms4a8a, Ctsc, Rpl7a, Pgk1, Psmb9, Gpx1, Cyb5a, Tff1, Nts, Muc13, Ada, Tmsb4x, Ndufb5, Gkn1,
Hsp90b1, Crip1, Entpd5, Fabp6, Gm6788, Tpm4, Sdcbp2, S100a10, Sdhb, Cldn3, Psenen, Actb, Casp6, Hsbp1, Nedd8, Myl9, Gstk1, Gm3150, Irf1, Atp5mf, Pcna, Sptssa, H1f2, Lgals9, Gng5,
Kdelr1, Pdia3, Micos10, Agr2, Pycard, Acta2, Pcbp1, Akr1c12, Pgd, Ndufa13, Timm23, Krt8, Actg1, Dstn, Vamp8, H3f3a, Ifi27l2b, Ugdh, Sprr2a2, Psmb7, Ndufb10, Ptprc, LOC433053, Cldn15, Prdx5,
Gstt1, Ctsz, H2bc13, Atp5mc3, Dnase1, H2-Ab1, Psmb4, Eno1b, Aspa, Defa4, Igkv12-46, Apol9b, Aldh1a1, Clta, Gip, B4galnt2, Anxa4, Casp7, Dad1, Ndufa1, Chmp5, Sacm1l, Cox5a, Dynll1, Gpx2,
Lct, Snx3, Ifitm2, Spint2, Fos, H2-T13, Gstp1, Eif4h, Akr1a1, Slc51a, Lgals2, Stap2, GM19420, Slc40a1, Ywhah, Vasp

Down-regulated or lower (234):
1200015M12Rik, 2010106E10Rik, Abcb1a, Abcd3, Abcg5, Acaa1a, Acaa2, Acadl, Acadvl, Ace, Ace2, Adh1, Akp3, Akr1b7, Aldh3a2, Aldob, Amy2a4, Anxa13, Apoa1, Aqp1, Por, Arg2, Atl2, Bpnt1, Ca4,
Cpb1, Cd302, Cdr2, Cel, Cela1, Cela2a, Cela3b, Ces2a, Cirbp, Cldn7, Clec2h, Clps, Cpa1, Creb3l3, Ctdsp2, Ctrb1, Ctrc, Ctrl, Cubn, Cyp27a1, Cyp2d26, Cyp2j6, Cyp3a11, Cyp3a13, Cyp4a10,
Cyp4b1, Defa24, Defa5, Dgat2, Dmbt1, Gpt, Ech1, Eci2, Eef1a1, Eef2, Emp1, Enpep, Ephx2, Eps8l3, Erbb3, Ero1a, Etfb, Ezr, Fabp1, Fabp2, Fabp4, Fau, Fbp1, Fbp2, Fbxl3,
G6pc1, Gars1, Gdpd3, Gk, Glrx, Glud1, Gm10268, Gm12191, Gm16409, Gm5805, Gm9790, Gpcpd1, Gsta1, Guca2a, Guca2b, H3f3b, Hadha, Hadhb, Herpud1, Hint1, Hmgcs2, Hpgd, Hsd17b11, Hsd17b4, Idh1,
Igkv8-30, Inpp5b, Itln1, Klf4, Krt18, Lamb3, Lap3, Lgals3, Lgals4, LOC100503055, Lyz1, Mapk13, Mapk6, Mep1a, Mertk, Mgst1, Mmp7, Mrfap1, Ms4a10, Mt1, Mt2, Mttp, Muc17, Myo15b, Myo1d,
Ncoa4-ps, Ndrg1, Noct, P4hb, Pank3, Pcbp2, Pck1, Pdk4, Pgrmc1, Phyh, Pink1, Plac8, Pnlip, Pnliprp1, Pnliprp2, Ppp1cc, Prap1, Prss2, Prss3b, Ptgr1, Pmp22, Rbm3, Rdh7, Rdh9, Reg3b,
Reg3g, Reg4, Retreg1, Retsat, Rfk, Rnase1, Rnf128, Rpl10a, Rpl11, Rpl12, Rpl13, Rpl13a, Rpl14, Rpl17-ps10, Rpl17-ps9, Rpl18, Rpl19, Rpl21, Rpl23, Rpl26, Rpl3, Rpl31-ps12, Rpl35, Rpl35a, Rpl36,
Rpl37a, Rpl39, Rpl4, Rpl41, Rpl6, Rpl7, Rpl8, Rpl9, Rplp0, Rps10, Rps11, Rps15, Rps15a, Rps16-ps2, Rps18, Rps18-ps6, Rps2, Rps20, Rps23, Rps27rt, Rps28, Rps29, Rps3, Rps3a1, Rps4x,
Rps5, Rps7, Rps8, Sar1b, Cd36, Selenop, Sgk1, Slc13a2, Slc25a20, Slc25a5, Slc27a2, Slc2a2, Slc37a4, Slc47a1, Slc5a1, Slc6a8, Slc7a7, Smad4, Spink1, Srebf1, Srsf5, Stard10, Sult1d1, Sycn, Tff2,
Tfg, Tm4sf4, Tm4sf5, Tmem37, Tmigd1, Try5, Txnip, Ubald2, Ucp2
